# Perturb_7486_OE_Mir668_SRP155560

Organism: Homo sapiens
Source: Harmonizome dataset PerturbAtlas Signatures of Differentially Expressed Genes for Gene Perturbations
Set type: gene perturbation
Association: gene-gene perturbation associations by differential expression of gene A following perturbation of gene B
Measurement: gene expression by RNA-seq

OE perturbation targeting Mir668 in HEK293T cell line (Study accession: SRP155560) (PerturbAtlas)

Increased expression (100):
- UHMK1 (U2AF homology motif kinase 1)
- PFKL (phosphofructokinase, liver type)
- ONECUT2 (one cut homeobox 2)
- ZNF711 (ZFX family zinc finger ZNF711)
- YWHAB (tyrosine 3-monooxygenase/tryptophan 5-monooxygenase activation protein beta)
- FKBP4 (FKBP prolyl isomerase 4)
- HIPK1 (homeodomain interacting protein kinase 1)
- TTYH3 (tweety family member 3)
- YTHDF2 (YTH N6-methyladenosine RNA binding protein F2)
- ELAVL2 (ELAV like RNA binding protein 2)
- SFMBT1 (Scm like with four mbt domains 1)
- TOMM34 (translocase of outer mitochondrial membrane 34)
- NSF (N-ethylmaleimide sensitive factor, vesicle fusing ATPase)
- RRAS2 (RAS related 2)
- SOCS6 (suppressor of cytokine signaling 6)
- CBX2 (chromobox 2)
- NAE1 (NEDD8 activating enzyme E1 subunit 1)
- RPA1 (replication protein A1)
- VDAC1 (voltage dependent anion channel 1)
- POLRMT (RNA polymerase mitochondrial)
- RACGAP1 (Rac GTPase activating protein 1)
- NRARP (NOTCH regulated ankyrin repeat protein)
- EPCAM (epithelial cell adhesion molecule)
- RCC2 (regulator of chromosome condensation 2)
- SLC33A2 (solute carrier family 33 member 2)
- SRM (spermidine synthase)
- RC3H2 (ring finger and CCCH-type domains 2)
- G6PC3 (glucose-6-phosphatase catalytic subunit 3)
- MXRA8 (matrix remodeling associated 8)
- TCOF1 (treacle ribosome biogenesis factor 1)
- GRINA (glutamate ionotropic receptor NMDA type subunit associated protein 1)
- SRRM2 (serine/arginine repetitive matrix 2)
- CAPNS1 (calpain small subunit 1)
- SH3GLB2 (SH3 domain containing GRB2 like, endophilin B2)
- MIMS2 (mitochondrial inner membrane structural 2)
- EZH1 (enhancer of zeste 1 polycomb repressive complex 2 subunit)
- MRPS28 (mitochondrial ribosomal protein S28)
- ZNF121 (zinc finger protein 121)
- SESN3 (sestrin 3)
- SREK1IP1 (SREK1 interacting protein 1)
- RAB11FIP5 (RAB11 family interacting protein 5)
- CNBP (CCHC-type zinc finger nucleic acid binding protein)
- DDRGK1 (DDRGK domain containing 1)
- DVL3 (dishevelled segment polarity protein 3)
- ETF1 (eukaryotic translation termination factor 1)
- LTBP1 (latent transforming growth factor beta binding protein 1)
- RPA2 (replication protein A2)
- SMARCB1 (SWI/SNF related BAF chromatin remodeling complex subunit B1)
- ULK1 (unc-51 like autophagy activating kinase 1)
- CA2 (carbonic anhydrase 2)
- SLC41A3 (solute carrier family 41 member 3)
- SNX17 (sorting nexin 17)
- TTLL12 (tubulin tyrosine ligase like 12)
- AK4 (adenylate kinase 4)
- MYH3 (myosin heavy chain 3)
- PIAS3 (protein inhibitor of activated STAT 3)
- NPDC1 (neural proliferation, differentiation and control 1)
- ARL2 (ARF like GTPase 2)
- MAPK12 (mitogen-activated protein kinase 12)
- LONRF2 (LON peptidase N-terminal domain and ring finger 2)
- PKIA (cAMP-dependent protein kinase inhibitor alpha)
- DHX34 (DExH-box helicase 34)
- HES4 (hes family bHLH transcription factor 4)
- CBX6 (chromobox 6)
- FGFR3 (fibroblast growth factor receptor 3)
- GLYR1 (glyoxylate reductase 1 homolog)
- NDUFB5 (NADH:ubiquinone oxidoreductase subunit B5)
- FASTK (Fas activated serine/threonine kinase)
- HSPA8 (heat shock protein family A (Hsp70) member 8)
- C1QTNF6 (C1q and TNF related 6)
- LMAN2L (lectin, mannose binding 2 like)
- POLA1 (DNA polymerase alpha 1, catalytic subunit)
- INO80E (INO80 complex subunit E)
- MAVS (mitochondrial antiviral signaling protein)
- RNPS1 (RNA binding protein with serine rich domain 1)
- ZCCHC12 (zinc finger CCHC-type containing 12)
- JRK (Jrk helix-turn-helix protein)
- PTGES2 (prostaglandin E synthase 2)
- NPM3 (nucleophosmin/nucleoplasmin 3)
- METRN (meteorin, glial cell differentiation regulator)
- RAPGEF1 (Rap guanine nucleotide exchange factor 1)
- ZNF587B (zinc finger protein 587B)
- MCM7 (minichromosome maintenance complex component 7)
- TRIM23 (tripartite motif containing 23)
- IMPDH1 (inosine monophosphate dehydrogenase 1)
- S1PR2 (sphingosine-1-phosphate receptor 2)
- SLC6A8 (solute carrier family 6 member 8)
- NAA10 (N-alpha-acetyltransferase 10, NatA catalytic subunit)
- UBB (ubiquitin B)
- ACADSB (acyl-CoA dehydrogenase short/branched chain)
- KIFC2 (kinesin family member C2)
- MAZ (MYC associated zinc finger protein)
- EPM2A (EPM2A glucan phosphatase, laforin)
- HSP90AA1 (heat shock protein 90 alpha family class A member 1)
- SEMA6C (semaphorin 6C)
- NRBP1 (nuclear receptor binding protein 1)
- XRCC2 (X-ray repair cross complementing 2)
- MDC1 (mediator of DNA damage checkpoint 1)
- LGMN (legumain)
- SSH1 (slingshot protein phosphatase 1)

Decreased expression (100):
ARL6IP1, GOLM1, ATP6AP2, PRDX3, RPS27A, H3-3A, MOXD1, ERP29, BTBD3, LIFR, COLGALT1, PALM2AKAP2, GLOD4, RPS4X, RPL36, HNRNPUL1, BCL7B, MED1, LMAN2, BASP1, SKAP2, NRAS, PM20D2, GCC1, TMTC3,
DENND6A, TSPYL1, TMOD3, GOLIM4, U2AF2, STK36, SHCBP1, ADAM10, WLS, DYNC1LI2, NUCKS1, TPD52, ID4, KCTD10, HNRNPA1, PIGO, SLC37A3, IPO7, ADGRL2, CEMIP2, TGOLN2, EPHA7, NEMP1, PEX2, CCDC124,
GMCL1, TSPAN5, MAF1, VCAN, ICE1, USP22, EFR3A, KIF3B, SLC39A9, TAF15, MAP4K4, PGAM1, STAU1, CDH2, IFT27, FAM107B, TGFBR1, TAGLN2, ITPRID2, VPS4A, APRT, BBX, HHAT, MIB1, KLHL12,
PSKH1, DHX33, PLOD2, RNASEH1, PON2, CD109, DCXR, MAST2, HNRNPF, RRBP1, PLEKHB2, ILF2, YES1, GALNT2, TMEM160, WDR82, RPL22, MARCHF6, MACROH2A2, HMGA2, RPS5, SRP9, PDE3B, UACA, M6PR
